Organism: Homo sapiens
Source: Enrichr library LINCS L1000 Chem Pert
Set type: genes differentially expressed after treatment with a drug or compound
Resource: https://clue.io/

Up-regulated or higher (24):
- DSP (desmoplakin)
- ADGRB3 (adhesion G protein-coupled receptor B3)
- FOXJ3 (forkhead box J3)
- BRCA2 (BRCA2 DNA repair associated)
- ZNF862 (zinc finger protein 862)
- H4C4 (H4 clustered histone 4)
- C5 (complement C5)
- BNC2 (basonuclin zinc finger protein 2)
- APOC4 (apolipoprotein C4)
- ELK4 (ETS transcription factor ELK4)
- CBFB (core-binding factor subunit beta)
- HEG1 (heart development protein with EGF like domains 1)
- EVA1B (eva-1 homolog B)
- CD84 (CD84 molecule)
- RASGRP2 (RAS guanyl releasing protein 2)
- ASGR2 (asialoglycoprotein receptor 2)
- DIAPH1 (diaphanous related formin 1)
- AKAP13 (A-kinase anchoring protein 13)
- CRB1 (crumbs cell polarity complex component 1)
- CYLD (CYLD lysine 63 deubiquitinase)
- AKR1C1 (aldo-keto reductase family 1 member C1)
- ASH1L (ASH1 like histone lysine methyltransferase)
- CASKIN2 (CASK interacting protein 2)
- APOD (apolipoprotein D)

Down-regulated or lower (42):
CAPG, KRT5, DTNA, RELB, TM4SF1, CALCRL, TNFAIP8, HOXB8, KCNA2, ZXDC, FAM234B, ITGA2B, RTN3, TAF6, ZWILCH, PRDM5, GRB7, PRAMEF11, PRDM9, NPAS2, NOS2, TANC2, BBIP1, BAG3, TBC1D1,
KLK13, RADX, LSM14A, F3, IMPDH1, CDC42EP4, COCH, NOX4, ABCC5, JAG2, ARHGAP19, COL4A3, PDE4DIP, TGM5, DNM1L, ZFAND5, TEAD3

Gene list: CPC005 VCAP 6H-tropicamide-10.0
